# CPC001 HCC515 24H-oxindole i-10.0

Organism: Homo sapiens
Source: Enrichr library LINCS L1000 Chem Pert
Set type: genes differentially expressed after treatment with a drug or compound
Resource: https://clue.io/

Up-regulated or higher (87):
- NPAS2 (neuronal PAS domain protein 2)
- IGHMBP2 (immunoglobulin mu DNA binding protein 2)
- ITGBL1 (integrin subunit beta like 1)
- IFNAR1 (interferon alpha and beta receptor subunit 1)
- TBC1D1 (TBC1 domain family member 1)
- NPRL3 (NPR3 like, GATOR1 complex subunit)
- LMO4 (LIM domain only 4)
- RELB (RELB proto-oncogene, NF-kB subunit)
- CCKAR (cholecystokinin A receptor)
- MLEC (malectin)
- CDHR1 (cadherin related family member 1)
- BTF3P11 (basic transcription factor 3 pseudogene 11)
- CCDC30 (coiled-coil domain containing 30)
- IL6ST (interleukin 6 cytokine family signal transducer)
- MYO10 (myosin X)
- CDH3 (cadherin 3)
- CYP2E1 (cytochrome P450 family 2 subfamily E member 1)
- ADCY2 (adenylate cyclase 2)
- ITIH4 (inter-alpha-trypsin inhibitor heavy chain 4)
- TIMP3 (TIMP metallopeptidase inhibitor 3)
- C5 (complement C5)
- TAX1BP1 (Tax1 binding protein 1)
- DNAH9 (dynein axonemal heavy chain 9)
- INO80B (INO80 complex subunit B)
- NR0B2 (nuclear receptor subfamily 0 group B member 2)
- HSPG2 (heparan sulfate proteoglycan 2)
- AMDHD2 (amidohydrolase domain containing 2)
- ERLIN1 (ER lipid raft associated 1)
- AP1S1 (adaptor related protein complex 1 subunit sigma 1)
- PPP1R14B (protein phosphatase 1 regulatory inhibitor subunit 14B)
- MAGOHB (mago homolog B, exon junction complex subunit)
- RTN3 (reticulon 3)
- CRBN (cereblon)
- CUL9 (cullin 9)
- COPS7B (COP9 signalosome subunit 7B)
- SOS2 (SOS Ras/Rho guanine nucleotide exchange factor 2)
- TRIM13 (tripartite motif containing 13)
- COPS8 (COP9 signalosome subunit 8)
- KIAA0319L (KIAA0319 like)
- LRPAP1 (LDL receptor related protein associated protein 1)
- ACD (ACD shelterin complex subunit and telomerase recruitment factor)
- NFKBIE (NFKB inhibitor epsilon)
- CYP2W1 (cytochrome P450 family 2 subfamily W member 1)
- NPHP4 (nephrocystin 4)
- AASS (aminoadipate-semialdehyde synthase)
- OSBPL7 (oxysterol binding protein like 7)
- NPM1 (nucleophosmin 1)
- ZNF329 (zinc finger protein 329)
- CPD (carboxypeptidase D)
- CAPRIN1 (cell cycle associated protein 1)
- ITGB1BP1 (integrin subunit beta 1 binding protein 1)
- COLQ (collagen like tail subunit of asymmetric acetylcholinesterase)
- MAU2 (MAU2 sister chromatid cohesion factor)
- TM9SF1 (transmembrane 9 superfamily member 1)
- ZNF33B (zinc finger protein 33B)
- INF2 (inverted formin 2)
- IMPDH1 (inosine monophosphate dehydrogenase 1)
- VAMP2 (vesicle associated membrane protein 2)
- PRY (PTPN13 like Y-linked)
- UBQLN2 (ubiquilin 2)
- HAVCR1 (hepatitis A virus cellular receptor 1)
- AAGAB (alpha and gamma adaptin binding protein)
- COLEC12 (collectin subfamily member 12)
- PRAF2 (PRA1 domain family member 2)
- HUS1 (HUS1 checkpoint clamp component)
- PTK2B (protein tyrosine kinase 2 beta)
- LMX1B (LIM homeobox transcription factor 1 beta)
- TAF6 (TATA-box binding protein associated factor 6)
- NEU2 (neuraminidase 2)
- NPR1 (natriuretic peptide receptor 1)
- ITGA4 (integrin subunit alpha 4)
- MARS1 (methionyl-tRNA synthetase 1)
- FSD1 (fibronectin type III and SPRY domain containing 1)
- C2CD5 (C2 calcium dependent domain containing 5)
- DBH (dopamine beta-hydroxylase)
- CEP76 (centrosomal protein 76)
- GMFB (glia maturation factor beta)
- PDLIM4 (PDZ and LIM domain 4)
- HUNK (hormonally up-regulated Neu-associated kinase)
- SLC27A3 (solute carrier family 27 member 3)
- DTNA (dystrobrevin alpha)
- ASRGL1 (asparaginase and isoaspartyl peptidase 1)
- ECPAS (Ecm29 proteasome adaptor and scaffold)
- CCL25 (C-C motif chemokine ligand 25)
- ADSL (adenylosuccinate lyase)
- CXCR5 (C-X-C motif chemokine receptor 5)
- KDM4A (lysine demethylase 4A)

Down-regulated or lower (49):
ASGR2, COL11A2, BABAM2, QTMAN, CALU, NXT1, RETREG2, GLRX, ZNF862, ABHD2, CETN3, AMH, ZNF287, CEBPE, NOLC1, DHRS2, EHMT1, SGF29, ADAMTS7, C19orf53, AURKA, ATXN7L1, CASP10, ELAVL1, GM2A,
TFDP1, AP1M2, RRN3, EIF4A1, HLF, FEN1, CD2BP2, HFE, EGFR, EGR4, TRAM2, CALM1, COL8A1, PTGS1, DNASE2, HHEX, ATP5PO, PYY, ABCC3, ZNF821, HMGN2, ERBB3, CIB2, APOC4
